# BRD-K89329876_-666_HA1E_24.0_h_40.0_um

Organism: Homo sapiens
Source: Harmonizome dataset LINCS L1000 CMAP Signatures of Differentially Expressed Genes for Small Molecules
Set type: small molecule perturbation
Association: gene-small molecule associations by differential expression of gene following small molecule perturbation
Measurement: gene expression by L1000 assay

Increased expression (83):
DOCK4, HMOX1, CXCL8, PRNP, HERPUD1, PHLDA2, TRIB3, CXCL1, JAG1, SHC1, GRB7, CLDN3, HSPA9, H2AC6, NRCAM, LPAR6, SH2B3, SERPINB2, KCTD12, CXCL3, FOSL1, IL1A, HSPH1, ARL4C, TFPI2,
HSPA6, CD14, MKNK1, CEBPB, IPO13, STC1, ETS1, RGCC, RGS10, CHGB, IGF2BP3, DDIT4, NETO2, CDCP1, VEGFA, CCND1, KLK10, HMGA1, IL13RA2, CD44, NELL2, SLC7A5, PHLDA1, FCGBP, C1QBP,
ASNS, SLCO4A1, GAL, PNMA8A, TSC22D3, NT5E, STX1A, YARS1, CCDC86, DUSP6, DUSP4, PCSK1, STEAP3, SPRY2, SPRY1, TARS1, 1060P11.3, BCAT1, GLRX, CEBPG, WARS1, UPP1, SHB, HMGA2, SPRY4,
SOX9, RTN1, G0S2, PMAIP1, KRT81, H2BC12, PSAT1, SLC7A11

Decreased expression (107):
KDELR3, HSDL2, ADD3, P4HA2, MN1, ZMIZ1, IGFBP3, PRSS23, MAGED1, HOXA5, SRP54, HOXA10, MYLK, TSPAN6, KIF20A, MGP, LOXL1, LIPA, LBH, BGN, AOPEP, MSMO1, FZD7, CFLAR, AK4,
GSTM3, SPARC, PLAC8, LOX, TMEM14A, ZCCHC24, APOL1, CRISPLD2, AAMDC, TPM1, BNIP3, P4HA1, EGF, SLC26A2, TNFSF10, CD58, COL5A2, SULF1, SGCB, TMEM45A, SQLE, SPOCK1, SIDT2, CD59, WDTC1,
ARL6IP1, SPTSSA, EFEMP1, GSTA4, IMPA2, VCAM1, CYTH1, ABHD4, MYH10, HSD17B4, GGH, WASHC3, IFITM1, TMSB15A, DCXR, ANXA6, NNMT, ASH2L, BNIP3L, WNT5A, HSD17B11, PCYOX1L, GADD45B, IQGAP2, MSRB2,
PCP4, DAPK1, TMEM47, CDH11, EBP, CDKN1C, LAPTM4B, SCP2, RCAN1, CYP1B1, SEPTIN11, PGM1, ACAT2, BST2, CBR3, ATP1B1, FBN1, PDLIM1, PPP1R3C, COL5A1, NREP, ADAM12, PRCP, CCL2, ENPP2,
SKAP2, TSPAN8, CFI, CXCL12, ITGBL1, CEACAM5, ADI1
